Organism: Homo sapiens
Source: Enrichr library Proteomics Drug Atlas 2023
Set type: proteins whose abundance changes after treatment with a compound
Resource: https://www.nature.com/articles/s41587-022-01539-0

Up-regulated or higher (147):
- TTN (titin)
- MOCS2 (molybdenum cofactor synthesis 2)
- ZNF184 (zinc finger protein 184)
- MYH6 (myosin heavy chain 6)
- MCPH1 (microcephalin 1)
- UBOX5 (U-box domain containing 5)
- WSB1 (WD repeat and SOCS box containing 1)
- POLE4 (DNA polymerase epsilon 4, accessory subunit)
- AMN1 (antagonist of mitotic exit network 1 homolog)
- ACTN2 (actinin alpha 2)
- ALDOA (aldolase, fructose-bisphosphate A)
- SOX9 (SRY-box transcription factor 9)
- CMTM4 (CKLF like MARVEL transmembrane domain containing 4)
- TBC1D25 (TBC1 domain family member 25)
- SLC39A8 (solute carrier family 39 member 8)
- ALDH3B1 (aldehyde dehydrogenase 3 family member B1)
- ADAM19 (ADAM metallopeptidase domain 19)
- DCLRE1B (DNA cross-link repair 1B)
- SLC2A13 (solute carrier family 2 member 13)
- EME1 (essential meiotic structure-specific endonuclease 1)
- BAK1 (BCL2 antagonist/killer 1)
- PPFIBP1 (PPFIB scaffold protein 1)
- PAH (phenylalanine hydroxylase)
- TMBIM6 (transmembrane BAX inhibitor motif containing 6)
- SOX7 (SRY-box transcription factor 7)
- ZRANB1 (zinc finger RANBP2-type containing 1)
- PYGM (glycogen phosphorylase, muscle associated)
- COQ4 (coenzyme Q4)
- KMT2C (lysine methyltransferase 2C)
- FDXACB1 (ferredoxin-fold anticodon binding domain containing 1)
- MYO1G (myosin IG)
- LIPT1 (lipoyltransferase 1)
- SUMO2 (small ubiquitin like modifier 2)
- TMCC1 (transmembrane and coiled-coil domain family 1)
- VCF1 (VCP nuclear cofactor family member 1)
- ZNF770 (zinc finger protein 770)
- UVRAG (UV radiation resistance associated)
- SNAPC3 (small nuclear RNA activating complex polypeptide 3)
- CNTRL (centriolin)
- TYMS (thymidylate synthetase)
- ZDHHC9 (zDHHC palmitoyltransferase 9)
- CYTH3 (cytohesin 3)
- BAZ2B (bromodomain adjacent to zinc finger domain 2B)
- MIPOL1 (mirror-image polydactyly 1)
- TBC1D31 (TBC1 domain family member 31)
- FAM53B (family with sequence similarity 53 member B)
- ZNF711 (ZFX family zinc finger ZNF711)
- NMRK1 (nicotinamide riboside kinase 1)
- MYO9A (myosin IXA)
- TXNL4B (thioredoxin like 4B)
- SGMS1 (sphingomyelin synthase 1)
- TDRD6 (tudor domain containing 6)
- B2M (beta-2-microglobulin)
- RMI2 (RecQ mediated genome instability 2)
- FXN (frataxin)
- MARCHF6 (membrane associated ring-CH-type finger 6)
- COX10 (cytochrome c oxidase assembly factor heme A:farnesyltransferase COX10)
- WSB2 (WD repeat and SOCS box containing 2)
- TMEM208 (transmembrane protein 208)
- CDK10 (cyclin dependent kinase 10)
- NCKAP1L (NCK associated protein 1 like)
- NPHP3 (nephrocystin 3)
- IPMK (inositol polyphosphate multikinase)
- ABCA13 (ATP binding cassette subfamily A member 13)
- DPYSL2 (dihydropyrimidinase like 2)
- FAM13A (family with sequence similarity 13 member A)
- ZNF658 (zinc finger protein 658)
- HNRNPU (heterogeneous nuclear ribonucleoprotein U)
- INO80B (INO80 complex subunit B)
- AURKAIP1 (aurora kinase A interacting protein 1)
- FGF2 (fibroblast growth factor 2)
- GATA6 (GATA binding protein 6)
- NR1D1 (nuclear receptor subfamily 1 group D member 1)
- SLC6A17 (solute carrier family 6 member 17)
- SAMTOR (S-adenosylmethionine sensor upstream of mTORC1)
- MYH2 (myosin heavy chain 2)
- CLK2 (CDC like kinase 2)
- KIF26A (kinesin family member 26A)
- NOP16 (NOP16 nucleolar protein)
- DNAH2 (dynein axonemal heavy chain 2)
- MYH1 (myosin heavy chain 1)
- ALG3 (ALG3 alpha-1,3- mannosyltransferase)
- CCAR2 (cell cycle and apoptosis regulator 2)
- UBE2L6 (ubiquitin conjugating enzyme E2 L6)
- PPARG (peroxisome proliferator activated receptor gamma)
- DHFR (dihydrofolate reductase)
- ZSCAN29 (zinc finger and SCAN domain containing 29)
- CECR2 (CECR2 histone acetyl-lysine reader)
- FCHO1 (FCH and mu domain containing endocytic adaptor 1)
- GDE1 (glycerophosphodiester phosphodiesterase 1)
- PPT1 (palmitoyl-protein thioesterase 1)
- MYL3 (myosin light chain 3)
- SYTL2 (synaptotagmin like 2)
- WASHC3 (WASH complex subunit 3)
- MYH3 (myosin heavy chain 3)
- ELF3 (E74 like ETS transcription factor 3)
- CARD8 (caspase recruitment domain family member 8)
- ZNF175 (zinc finger protein 175)
- MYH7B (myosin heavy chain 7B)
- ALG12 (ALG12 alpha-1,6-mannosyltransferase)
- ZNF367 (zinc finger protein 367)
- SH2B3 (SH2B adaptor protein 3)
- DNAH8 (dynein axonemal heavy chain 8)
- NF1 (neurofibromin 1)
- ZNF611 (zinc finger protein 611)
- GUCD1 (guanylyl cyclase domain containing 1)
- IFFO2 (intermediate filament family orphan 2)
- ANKRD12 (ankyrin repeat domain 12)
- NFATC2 (nuclear factor of activated T cells 2)
- SEMA3A (semaphorin 3A)
- CEP112 (centrosomal protein 112)
- CBX7 (chromobox 7)
- LOXL2 (lysyl oxidase like 2)
- ARHGEF4 (Rho guanine nucleotide exchange factor 4)
- SPIDR (scaffold protein involved in DNA repair)
- BNIP2 (BCL2 interacting protein 2)
- PRKCB (protein kinase C beta)
- ATXN2 (ataxin 2)
- ODF2L (outer dense fiber of sperm tails 2 like)
- PLIN2 (perilipin 2)
- TPM1 (tropomyosin 1)
- FAM110A (family with sequence similarity 110 member A)
- RIBC2 (RIB43A domain with coiled-coils 2)
- EGR1 (early growth response 1)
- C1D (C1D nuclear receptor corepressor)
- SLC38A7 (solute carrier family 38 member 7)
- RTN1 (reticulon 1)
- FABP6 (fatty acid binding protein 6)
- ZFAND6 (zinc finger AN1-type containing 6)
- CRCP (CGRP receptor component)
- SYT17 (synaptotagmin 17)
- ZNF189 (zinc finger protein 189)
- NADK (NAD kinase)
- NAA20 (N-alpha-acetyltransferase 20, NatB catalytic subunit)
- CBX6 (chromobox 6)
- HPD (4-hydroxyphenylpyruvate dioxygenase)
- HMGA2 (high mobility group AT-hook 2)
- ASAH1 (N-acylsphingosine amidohydrolase 1)
- PLAUR (plasminogen activator, urokinase receptor)
- YY1AP1 (YY1 associated protein 1)
- IER3IP1 (immediate early response 3 interacting protein 1)
- IKZF5 (IKAROS family zinc finger 5)
- RGS20 (regulator of G protein signaling 20)
- SAXO6 (stabilizer of axonemal microtubules 6)
- COMMD9 (COMM domain containing 9)
- PDE2A (phosphodiesterase 2A)
- CYBRD1 (cytochrome b reductase 1)

Down-regulated or lower (147):
- MAZ (MYC associated zinc finger protein)
- FAM120C (family with sequence similarity 120 member C)
- PLGRKT (plasminogen receptor with a C-terminal lysine)
- IFFO1 (intermediate filament family orphan 1)
- APOB (apolipoprotein B)
- TMEM135 (transmembrane protein 135)
- LRRFIP1 (LRR binding FLII interacting protein 1)
- EFNB1 (ephrin B1)
- RAB26 (RAB26, member RAS oncogene family)
- RBX1 (ring-box 1)
- SOD1 (superoxide dismutase 1)
- CHKB (choline kinase beta)
- LMCD1 (LIM and cysteine rich domains 1)
- CDA (cytidine deaminase)
- PIGX (phosphatidylinositol glycan anchor biosynthesis class X)
- ABCA7 (ATP binding cassette subfamily A member 7)
- SLC39A7 (solute carrier family 39 member 7)
- EVL (Enah/Vasp-like)
- ALDOB (aldolase, fructose-bisphosphate B)
- SF3B5 (splicing factor 3b subunit 5)
- BBS7 (Bardet-Biedl syndrome 7)
- FOXM1 (forkhead box M1)
- FOXO1 (forkhead box O1)
- CALU (calumenin)
- FOXRED2 (FAD dependent oxidoreductase domain containing 2)
- EEF1AKMT2 (EEF1A lysine methyltransferase 2)
- RGS19 (regulator of G protein signaling 19)
- DGKH (diacylglycerol kinase eta)
- NFYC (nuclear transcription factor Y subunit gamma)
- B9D1 (B9 domain containing 1)
- TAF12 (TATA-box binding protein associated factor 12)
- TPCN1 (two pore segment channel 1)
- NAT9 (N-acetyltransferase 9)
- CD63 (CD63 molecule)
- ATP9B (ATPase phospholipid transporting 9B)
- PPP2CA (protein phosphatase 2 catalytic subunit alpha)
- PDE7A (phosphodiesterase 7A)
- BLOC1S2 (biogenesis of lysosomal organelles complex 1 subunit 2)
- EPS15L1 (epidermal growth factor receptor pathway substrate 15 like 1)
- TSPAN3 (tetraspanin 3)
- TAB3 (TGF-beta activated kinase 1 (MAP3K7) binding protein 3)
- ACY1 (aminoacylase 1)
- RAB30 (RAB30, member RAS oncogene family)
- SCRN3 (secernin 3)
- PWWP3B (PWWP domain containing 3B)
- GJC1 (gap junction protein gamma 1)
- DTNB (dystrobrevin beta)
- SPRTN (SprT-like N-terminal domain)
- PGBD2 (piggyBac transposable element derived 2)
- FAM114A1 (family with sequence similarity 114 member A1)
- FAM171A1 (family with sequence similarity 171 member A1)
- CCNI (cyclin I)
- B4GALT4 (beta-1,4-galactosyltransferase 4)
- MUC16 (mucin 16, cell surface associated)
- EXPH5 (exophilin 5)
- SHFL (shiftless antiviral inhibitor of ribosomal frameshifting)
- BHMT (betaine--homocysteine S-methyltransferase)
- LIME1 (Lck interacting transmembrane adaptor 1)
- DYNLL1 (dynein light chain LC8-type 1)
- NFKBIA (NFKB inhibitor alpha)
- PIP (prolactin induced protein)
- HDAC11 (histone deacetylase 11)
- ECM1 (extracellular matrix protein 1)
- FOSB (FosB proto-oncogene, AP-1 transcription factor subunit)
- IL17RB (interleukin 17 receptor B)
- GLRX (glutaredoxin)
- ZDBF2 (zinc finger DBF-type containing 2)
- PCYT1B (phosphate cytidylyltransferase 1B, choline)
- RELL1 (RELT like 1)
- BORCS7 (BLOC-1 related complex subunit 7)
- VPS37A (VPS37A subunit of ESCRT-I)
- MIEF2 (mitochondrial elongation factor 2)
- CCDC110 (coiled-coil domain containing 110)
- TRAM2 (translocation associated membrane protein 2)
- TREX1 (three prime repair exonuclease 1)
- BTBD3 (BTB domain containing 3)
- HMOX1 (heme oxygenase 1)
- TPGS2 (tubulin polyglutamylase complex subunit 2)
- KLHL22 (kelch like family member 22)
- CFAP410 (cilia and flagella associated protein 410)
- MINDY2 (MINDY lysine 48 deubiquitinase 2)
- TIMP2 (TIMP metallopeptidase inhibitor 2)
- ASTE1 (asteroid structure-specific endonuclease 1)
- ADIRF (adipogenesis regulatory factor)
- PER2 (period circadian regulator 2)
- H3-3A (H3.3 histone A)
- PRSS8 (serine protease 8)
- FGA (fibrinogen alpha chain)
- GK5 (glycerol kinase 5)
- ST6GALNAC4 (ST6 N-acetylgalactosaminide alpha-2,6-sialyltransferase 4)
- TMPO (thymopoietin)
- BRI3BP (BRI3 binding protein)
- BBS2 (Bardet-Biedl syndrome 2)
- PRSS23 (serine protease 23)
- RFX3 (regulatory factor X3)
- LAPTM4A (lysosomal protein transmembrane 4 alpha)
- ZNF700 (zinc finger protein 700)
- IFITM3 (interferon induced transmembrane protein 3)
- PPME1 (protein phosphatase methylesterase 1)
- CDC42SE2 (CDC42 small effector 2)
- UNC119 (unc-119 lipid binding chaperone)
- PRDM11 (PR/SET domain 11)
- TESK1 (testis associated actin remodelling kinase 1)
- KIAA0513 (KIAA0513)
- MID2 (midline 2)
- UNC5B (unc-5 netrin receptor B)
- AZGP1 (alpha-2-glycoprotein 1, zinc-binding)
- DXO (decapping exoribonuclease)
- HBA1 (hemoglobin subunit alpha 1)
- RBPJL (recombination signal binding protein for immunoglobulin kappa J region like)
- SDHAF4 (succinate dehydrogenase complex assembly factor 4)
- PHF13 (PHD finger protein 13)
- BHLHA15 (basic helix-loop-helix family member a15)
- FAM241B (family with sequence similarity 241 member B)
- FITM2 (fat storage inducing transmembrane protein 2)
- NRXN3 (neurexin 3)
- ZNF219 (zinc finger protein 219)
- OSGIN1 (oxidative stress induced growth inhibitor 1)
- NECAB3 (N-terminal EF-hand calcium binding protein 3)
- CRELD2 (CRELD disulfide isomerase 2)
- ICOSLG (inducible T cell costimulator ligand)
- KCTD21 (potassium channel tetramerization domain containing 21)
- STYK1 (STY kinase 1)
- CBR1 (carbonyl reductase 1)
- ABHD2 (abhydrolase domain containing 2, acylglycerol lipase)
- HOXA10 (homeobox A10)
- GRK5 (G protein-coupled receptor kinase 5)
- TINAGL1 (tubulointerstitial nephritis antigen like 1)
- FGB (fibrinogen beta chain)
- SLC10A4 (solute carrier family 10 member 4)
- F13A1 (coagulation factor XIII A chain)
- FAM171A2 (family with sequence similarity 171 member A2)
- PPP2R2D (protein phosphatase 2 regulatory subunit Bdelta)
- TUB (TUB bipartite transcription factor)
- ANXA6 (annexin A6)
- SULF2 (sulfatase 2)
- SEMG1 (semenogelin 1)
- TC2N (tandem C2 domains, nuclear)
- DNAAF3 (dynein axonemal assembly factor 3)
- CLTCL1 (clathrin heavy chain like 1)
- SLC22A23 (solute carrier family 22 member 23)
- TMEM222 (transmembrane protein 222)
- SENP8 (SUMO peptidase family member, NEDD8 specific)
- ARL6IP6 (ARF like GTPase 6 interacting protein 6)
- RNF6 (ring finger protein 6)
- TRAF3IP2 (TRAF3 interacting protein 2)
- MCFD2 (multiple coagulation factor deficiency 2, ER cargo receptor complex subunit)

Set: Pyrimethamine
